Gene list: CPC015 HT29 6H-sb 415286-10.0
Species: Homo sapiens
Database: Enrichr library LINCS L1000 Chem Pert
Set type: genes differentially expressed after treatment with a drug or compound
Resource: https://clue.io/

Up-regulated or higher (38):
SHTN1, EXOC6B, BZW1, TMEM106C, NALF1, ZNF79, AKAP8, SH3BP5, FUT9, PRPF18, FAM149B1, PHC1, CLCNKB, APMAP, PRKCI, PDIA6, CASP1, ZNF783, ZNF132, HOMER2, LDAH, ZNHIT2, PRKG1, ZNF10, SMC1A,
ZNHIT6, SYK, CA5BP1, TOX4, SSBP2, KRT19P2, DENND3, CTNNA1, ANXA11, CFLAR, IL6ST, NIPSNAP2, KLK13

Down-regulated or lower (72):
- MISP (mitotic spindle positioning)
- PLEKHH3 (pleckstrin homology, MyTH4 and FERM domain containing H3)
- IFNW1 (interferon omega 1)
- ACO2 (aconitase 2)
- NPRL2 (NPR2 like, GATOR1 complex subunit)
- BEGAIN (brain enriched guanylate kinase associated)
- SPACA9 (sperm acrosome associated 9)
- CLN5 (CLN5 lysosomal BMP synthase)
- ATXN7L1 (ataxin 7 like 1)
- PKP3 (plakophilin 3)
- KAZN (kazrin, periplakin interacting protein)
- IDUA (alpha-L-iduronidase)
- KCND3 (potassium voltage-gated channel subfamily D member 3)
- CYP2E1 (cytochrome P450 family 2 subfamily E member 1)
- CASKIN2 (CASK interacting protein 2)
- CLN3 (CLN3 lysosomal/endosomal transmembrane protein, battenin)
- ARPC2 (actin related protein 2/3 complex subunit 2)
- PPP1R14B (protein phosphatase 1 regulatory inhibitor subunit 14B)
- ALDH6A1 (aldehyde dehydrogenase 6 family member A1)
- RPAP1 (RNA polymerase II associated protein 1)
- DENR (density regulated re-initiation and release factor)
- G6PC2 (glucose-6-phosphatase catalytic subunit 2)
- ALDH9A1 (aldehyde dehydrogenase 9 family member A1)
- GYS1 (glycogen synthase 1)
- CHIC2 (cysteine rich hydrophobic domain 2)
- EBP (EBP cholestenol delta-isomerase)
- TP53BP1 (tumor protein p53 binding protein 1)
- CD81 (CD81 molecule)
- PLCB3 (phospholipase C beta 3)
- CREBL2 (cAMP responsive element binding protein like 2)
- GFPT1 (glutamine--fructose-6-phosphate transaminase 1)
- CASP6 (caspase 6)
- DHRS12 (dehydrogenase/reductase 12)
- SPINK2 (serine peptidase inhibitor Kazal type 2)
- METTL4 (methyltransferase 4, N6-adenosine)
- BEX4 (brain expressed X-linked 4)
- GNAI2 (G protein subunit alpha i2)
- ANKRD12 (ankyrin repeat domain 12)
- BBS9 (Bardet-Biedl syndrome 9)
- DRD1 (dopamine receptor D1)
- ADSL (adenylosuccinate lyase)
- CAPN1 (calpain 1)
- TLR5 (toll like receptor 5)
- BNC2 (basonuclin zinc finger protein 2)
- FDFT1 (farnesyl-diphosphate farnesyltransferase 1)
- ALOX5AP (arachidonate 5-lipoxygenase activating protein)
- ADCY9 (adenylate cyclase 9)
- GLRA3 (glycine receptor alpha 3)
- APEH (acylaminoacyl-peptide hydrolase)
- CALM1 (calmodulin 1)
- HNRNPH2 (heterogeneous nuclear ribonucleoprotein H2)
- CD4 (CD4 molecule)
- CD47 (CD47 molecule)
- GATA1 (GATA binding protein 1)
- COMT (catechol-O-methyltransferase)
- NPRL3 (NPR3 like, GATOR1 complex subunit)
- LOC100170939
- CLEC1B (C-type lectin domain family 1 member B)
- NOC2L (NOC2 like nucleolar associated transcriptional repressor)
- ACRV1 (acrosomal vesicle protein 1)
- ASCL1 (achaete-scute family bHLH transcription factor 1)
- CHKB (choline kinase beta)
- ACTB (actin beta)
- EP300 (EP300 lysine acetyltransferase)
- GPER1 (G protein-coupled estrogen receptor 1)
- DTX2 (deltex E3 ubiquitin ligase 2)
- NPAS1 (neuronal PAS domain protein 1)
- ALDOA (aldolase, fructose-bisphosphate A)
- PCM1 (pericentriolar material 1)
- CLIC4 (CLIC family member 4)
- ZNF821 (zinc finger protein 821)
- ETV2 (ETS variant transcription factor 2)
